Gene set: BRD-A70155556_NP-001236_SW620_6.0_h_40.0_um
Species: Homo sapiens
Database: Harmonizome dataset LINCS L1000 CMAP Signatures of Differentially Expressed Genes for Small Molecules
Set type: small molecule perturbation
Association: gene-small molecule associations by differential expression of gene following small molecule perturbation
Measurement: gene expression by L1000 assay

Increased expression (42):
GBP1, TRIB3, GJA1, NTS, TPD52L1, SLC7A5, MMP12, PSMD2, STAR, QPCT, 1060P11.3, NRCAM, FGG, ITM2A, TRIM2, AGTR1, GULP1, HOXC6, SCN3A, XBP1, NPY1R, PSAT1, ASNS, RHOB, PRAME,
UBE2A, NEDD9, SLC38A2, CITED2, PDZK1IP1, HMOX1, CEBPB, FNBP1L, LGR4, CLPX, LUM, DNAJC12, SERPINB9, HSPA1A, DDIT4, CCND2, PSAP

Decreased expression (44):
EIF3F, SOX9, SCGB1A1, AKR1C2, BST2, CYP4B1, SERPINF1, NQO1, SFRP1, SPATS2L, RPL27A, ADIRF, RPL37A, EIF4G1, ID1, CTSH, FOSL1, FOLR1, PER2, SFN, CDC42EP3, SDC2, EFNB2, PLPBP, RPS11,
PHLDA1, ATP6V0E1, ENC1, SET, CDC42BPA, KIF14, DUSP4, PBX3, GYG1, CDK6, RBP4, RPL38, PPAT, KRT5, TRPS1, ADH1B, S100A2, FST, CXCL14
